Silenced gene: PROX2
Species: Homo sapiens
Database: CM4AI KOLF21J CRISPRi Gene Perturbation Atlas, Harmonizome

Up-regulated genes (253):
TMEM183A, RALGAPA1, ZNF366, FAM246C, TAF5, KLK7, C5orf46, ERICH3, KIF27, CELF3, CHRM4, ATP6V0D2, COMP, S100G, GLUL, PTPN7, GTF2F1, TUBA3E, C1QTNF9, CLDN2, DDX25, GRAPL, SMIM35, HAVCR1, EFCAB9,
CATIP, TUBA3D, AQP7, PKDREJ, TRIM63, BFSP2, WFDC8, UBA7, OLIG2, RDH11, IRAK1BP1, NOA1, GPR52, UTS2, DEDD2, ZMYND15, CAMK2B, CLEC4G, NANOS2, AKR1D1, KRT81, OXGR1, TSKS, AMACR, GJA3,
SLC38A3, CLEC4D, SLC39A6, XKRX, KLK12, TRPM5, VPREB3, GBX2, RGPD4, CRAMP1, ANKRD34A, AMDHD1, TNS4, CLEC1A, SERINC4, MAGEB16, ASCL3, OPRM1, TAFA3, MAGIX, HSPB9, MANBAL, CCDC154, DDX4, LIX1,
SMIM23, LMOD3, MTTP, MAGEA2, CSTF2, LCNL1, RANBP3L, CFAP99, OR13G1, MROH6, CEP295NL, OTUD6A, MZT1, PBLD, AKAP14, DNTTIP2, AKR1B15, LILRB5, ARMCX5, VASH2, TAF4, SLC35G6, CIMIP7, SFXN3, GK5,
THTPA, PATE4, PTTG2, ADGRA1, BTBD16, LRRC37A3, PPEF2, COL22A1, TMED1, ZNF737, RPA3, IER5, THAP6, TNFSF8, ZNF33A, ANKRD63, NDRG1, DHRS13, DCLK2, SLFN12L, PAK2, FBLIM1, PITX1, HK2, ARMH2,
OR2J3, LSM3, ANKRD44, NR2F2, NANOGNB, FAM156B, MEPE, OR14A2, EDN2, ADGRE1, CENPF, MAS1, CCDC13, GRINA, CSNK2A3, NPIPA3, UNC5B, PCDHGA12, ACKR1, NTN5, FAM161A, C8A, CRYAA, LYZ, BRINP3,
TRIM77, ZNF596, EREG, LEUTX, MUSK, IRF4, BCO1, NCR3LG1, FBXO39, GALNTL5, STOML3, GJD2, GSG1L2, LRRC55, DNASE1L2, IRGM, SLC39A2, PROSER1, LSMEM1, PLA2G2C, IHO1, PTGES, SLC22A9, CPZ, GPAT2,
PCDHB7, DGAT2L6, IGIP, WFDC9, SLC22A14, DOK7, SRMS, TIGIT, DEFB131B, MROH2B, TOPAZ1, GLYATL1B, GRAP, ZNF322, GOLGA8K, CHST5, MIOX, DEFB124, PDZD11, GALM, VSX1, MYO1G, SPINK4, CDH17, OR51I2,
CGGBP1, C17orf113, PRR14, ZNF467, STMN4, GPSM3, UBALD2, GLYAT, WNT8B, ADGRB1, SLC5A10, PCDHGA9, AP2A2, TEX36, NHLRC1, MYO7A, IL10RA, CAMKMT, XPR1, ACER1, OAZ3, IRAG2, STARD3NL, MTERF3, FAM240A,
AMZ2, OR2B6, PCDHGA2, OR51I1, MFSD2B, ABCD2, ALX1, EXOSC8, LEP, CNGB3, PPT1, PCSK4, RIC3, MS4A15, CD5, ITGB1BP2, SLCO1C1, PIGZ, FOXG1, MTHFR, LTB, DMBX1, ACSS1, MPIG6B, SYNGR4,
FRMPD1, IL9R, USP34
